BRD-K57282030_JW-7-24-1_MDAMB231_24_h_1.11_um
Homo sapiens, Harmonizome dataset LINCS L1000 CMAP Signatures of Differentially Expressed Genes for Small Molecules

Set type: small molecule perturbation
Association: gene-small molecule associations by differential expression of gene following small molecule perturbation
Measurement: gene expression by L1000 assay

Increased expression (45):
CLIC5, TSPAN12, PDGFRA, SQSTM1, GPX4, SEPTIN10, MTSS1, PPFIBP1, FDFT1, MAGED2, FABP4, H1-10, LDLR, SLC38A2, PTX3, TNFSF10, GPX1, INSIG1, ME1, DKK3, GNG11, TSPO, TGM2, 1060P11.3, ITGA3,
DLK1, EFNA1, TFPI, DNAJB2, DAB2, BHLHE41, GRN, CRIP1, HBP1, CFB, CD9, TPP1, TM4SF1, ETV1, DHCR24, ST6GAL1, PAPSS2, TNNT1, TNFAIP2, STAB1

Decreased expression (44):
CDKN3, RRS1, RRM1, MMP9, CSGALNACT1, TSPYL5, H4C3, IL1R2, ATP1A1, POSTN, IGFBP5, TESC, CDC25A, MMP12, DDIT4, MYB, CPE, CA12, PROM1, CD200, RBP1, SELL, MATN2, PLAC8, MKI67,
SLC1A4, BEX1, CA2, GCH1, PRKCB, SLC43A3, RAD23B, ENO2, PCP4, TAGLN, PRC1, FAS, SLC2A1, HEPH, CHSY1, IDH3A, NUSAP1, BAZ1A, RCAN1
